Verteporfin_SW 900
Homo sapiens, Harmonizome dataset Tahoe Therapeutics Tahoe 100M Perturbation Atlas

Verteporfin perturbation in SW 900 cell line (Tahoe Therapeutics)

Set type: drug perturbation
Association: gene-drug perturbation associations by differential expression of gene following drug perturbation
Measurement: gene expression by RNA-seq

Increased expression (100):
- P4HB (prolyl 4-hydroxylase subunit beta)
- NAMPT (nicotinamide phosphoribosyltransferase)
- PTGS2 (prostaglandin-endoperoxide synthase 2)
- MT2A (metallothionein 2A)
- HLA-B (major histocompatibility complex, class I, B)
- RPS12 (ribosomal protein S12)
- HSP90B1 (heat shock protein 90 beta family member 1)
- ITGA2 (integrin subunit alpha 2)
- HSP90AA1 (heat shock protein 90 alpha family class A member 1)
- APLP2 (amyloid beta precursor like protein 2)
- RACK1 (receptor for activated C kinase 1)
- TXNIP (thioredoxin interacting protein)
- STC2 (stanniocalcin 2)
- RPS6 (ribosomal protein S6)
- RPL26 (ribosomal protein L26)
- HIF1A (hypoxia inducible factor 1 subunit alpha)
- DCBLD2 (discoidin, CUB and LCCL domain containing 2)
- PHLDA1 (pleckstrin homology like domain family A member 1)
- RPL23 (ribosomal protein L23)
- TFPI (tissue factor pathway inhibitor)
- VIM (vimentin)
- ACBD3 (acyl-CoA binding domain containing 3)
- BNIP3 (BCL2 interacting protein 3)
- HSP90AB1 (heat shock protein 90 alpha family class B member 1)
- OSMR (oncostatin M receptor)
- PLOD2 (procollagen-lysine,2-oxoglutarate 5-dioxygenase 2)
- CANX (calnexin)
- RPL9 (ribosomal protein L9)
- MYH9 (myosin heavy chain 9)
- AKAP12 (A-kinase anchoring protein 12)
- DUSP5 (dual specificity phosphatase 5)
- RPL12 (ribosomal protein L12)
- HMGA1 (high mobility group AT-hook 1)
- NDRG1 (N-myc downstream regulated 1)
- GOLGA4 (golgin A4)
- PTMA (prothymosin alpha)
- RPS3 (ribosomal protein S3)
- ATP1B1 (ATPase Na+/K+ transporting subunit beta 1)
- SMOX (spermine oxidase)
- ANGPTL4 (angiopoietin like 4)
- RRBP1 (ribosome binding protein 1)
- IL6ST (interleukin 6 cytokine family signal transducer)
- PELO (pelota mRNA surveillance and ribosome rescue factor)
- ITGA3 (integrin subunit alpha 3)
- SDC4 (syndecan 4)
- TPI1 (triosephosphate isomerase 1)
- VEGFA (vascular endothelial growth factor A)
- NPM1 (nucleophosmin 1)
- RPS19 (ribosomal protein S19)
- RBM25 (RNA binding motif protein 25)
- RPL37 (ribosomal protein L37)
- TPM3 (tropomyosin 3)
- RPL36 (ribosomal protein L36)
- CD44 (CD44 molecule (IN blood group))
- KTN1 (kinectin 1)
- EIF3A (eukaryotic translation initiation factor 3 subunit A)
- SRRM2 (serine/arginine repetitive matrix 2)
- HNRNPA1 (heterogeneous nuclear ribonucleoprotein A1)
- PPFIBP1 (PPFIB scaffold protein 1)
- RPL37A (ribosomal protein L37a)
- BOD1L1 (biorientation of chromosomes in cell division 1 like 1)
- TGM2 (transglutaminase 2)
- LOC102724023 (glutamine amidotransferase class 1 domain containing 3B)
- ARL6IP1 (ARL6 interacting reticulophagy regulator 1)
- ANP32E (acidic nuclear phosphoprotein 32 family member E)
- UQCRB (ubiquinol-cytochrome c reductase binding protein)
- RPL31 (ribosomal protein L31)
- EGR1 (early growth response 1)
- RPS27A (ribosomal protein S27a)
- RPS2 (ribosomal protein S2)
- RPS8 (ribosomal protein S8)
- UBXN4 (UBX domain protein 4)
- RPS27 (ribosomal protein S27)
- PRRC2C (proline rich coiled-coil 2C)
- HDGF (heparin binding growth factor)
- RSRC2 (arginine and serine rich coiled-coil 2)
- POFUT4 (protein O-fucosyltransferase 4)
- WWTR1 (WW domain containing transcription regulator 1)
- OS9 (OS9 endoplasmic reticulum lectin)
- MAP3K9 (mitogen-activated protein kinase kinase kinase 9)
- SEPTIN9 (septin 9)
- TOP1 (DNA topoisomerase I)
- FAM20C (FAM20C golgi associated secretory pathway kinase)
- ATP2B4 (ATPase plasma membrane Ca2+ transporting 4)
- PNN (pinin, desmosome associated protein)
- EEF2 (eukaryotic translation elongation factor 2)
- SLTM (SAFB like transcription modulator)
- TMBIM6 (transmembrane BAX inhibitor motif containing 6)
- KIF5B (kinesin family member 5B)
- RPS17 (ribosomal protein S17)
- MSN (moesin)
- B2M (beta-2-microglobulin)
- RPL5 (ribosomal protein L5)
- TGFBR2 (transforming growth factor beta receptor 2)
- NRIP1 (nuclear receptor interacting protein 1)
- CENPF (centromere protein F)
- PPP1R15A (protein phosphatase 1 regulatory subunit 15A)
- GCC2 (GRIP and coiled-coil domain containing 2)
- YWHAZ (tyrosine 3-monooxygenase/tryptophan 5-monooxygenase activation protein zeta)
- RPL7 (ribosomal protein L7)

Decreased expression (100):
- GAPDH (glyceraldehyde-3-phosphate dehydrogenase)
- CYP1B1 (cytochrome P450 family 1 subfamily B member 1)
- NRG1 (neuregulin 1)
- HMGA2 (high mobility group AT-hook 2)
- TRIO (trio Rho guanine nucleotide exchange factor)
- RICTOR (RPTOR independent companion of MTOR complex 2)
- PTK2 (protein tyrosine kinase 2)
- SQSTM1 (sequestosome 1)
- WAC (WW domain containing adaptor with coiled-coil)
- UBR5 (ubiquitin protein ligase E3 component n-recognin 5)
- PGK1 (phosphoglycerate kinase 1)
- QKI (QKI, KH domain containing RNA binding)
- PLEKHA5 (pleckstrin homology domain containing A5)
- EXT1 (exostosin glycosyltransferase 1)
- MKLN1 (muskelin 1)
- SOD2 (superoxide dismutase 2)
- S100A10 (S100 calcium binding protein A10)
- MARCHF6 (membrane associated ring-CH-type finger 6)
- P4HA1 (prolyl 4-hydroxylase subunit alpha 1)
- RHEB (Ras homolog, mTORC1 binding)
- ZSWIM6 (zinc finger SWIM-type containing 6)
- ASH1L (ASH1 like histone lysine methyltransferase)
- TBC1D22A (TBC1 domain family member 22A)
- SSBP2 (single stranded DNA binding protein 2)
- EPS8 (EGFR pathway substrate 8, signaling adaptor)
- USP34 (ubiquitin specific peptidase 34)
- ZFAND3 (zinc finger AN1-type containing 3)
- SYT1 (synaptotagmin 1)
- PARD3 (par-3 family cell polarity regulator)
- RASAL2 (RAS protein activator like 2)
- TBL1XR1 (TBL1X/Y related 1)
- SPAG9 (sperm associated antigen 9)
- GLIS3 (GLIS family zinc finger 3)
- SETD5 (SET domain containing 5)
- DENND5B (DENN domain containing 5B)
- AP3B1 (adaptor related protein complex 3 subunit beta 1)
- COG5 (component of oligomeric golgi complex 5)
- TFG (trafficking from ER to golgi regulator)
- JMJD1C (jumonji domain containing 1C)
- RAB1A (RAB1A, member RAS oncogene family)
- HELZ (helicase with zinc finger)
- PSMD14 (proteasome 26S subunit, non-ATPase 14)
- NFAT5 (nuclear factor of activated T cells 5)
- MARK3 (microtubule affinity regulating kinase 3)
- GRB10 (growth factor receptor bound protein 10)
- UGDH (UDP-glucose 6-dehydrogenase)
- ARIH1 (ariadne RBR E3 ubiquitin protein ligase 1)
- TAS2R14 (taste 2 receptor member 14)
- RBPJ (recombination signal binding protein for immunoglobulin kappa J region)
- STRN3 (striatin 3)
- RAD21 (RAD21 cohesin complex component)
- NEK7 (NIMA related kinase 7)
- LCORL (ligand dependent nuclear receptor corepressor like)
- HSPA5 (heat shock protein family A (Hsp70) member 5)
- RUNX1 (RUNX family transcription factor 1)
- SRPK2 (SRSF protein kinase 2)
- UBE2E2 (ubiquitin conjugating enzyme E2 E2)
- KMT2C (lysine methyltransferase 2C)
- ZBTB20 (zinc finger and BTB domain containing 20)
- DNM1L (dynamin 1L)
- FBXO11 (F-box protein 11)
- GARS1 (glycyl-tRNA synthetase 1)
- FBXW11 (F-box and WD repeat domain containing 11)
- ERBIN (erbb2 interacting protein)
- TPT1 (tumor protein, translationally-controlled 1)
- ITGA1 (integrin subunit alpha 1)
- CAPZA2 (capping actin protein of muscle Z-line subunit alpha 2)
- ZCCHC7 (zinc finger CCHC-type containing 7)
- WSB1 (WD repeat and SOCS box containing 1)
- RLF (RLF zinc finger)
- PDE4D (phosphodiesterase 4D)
- FNDC3A (fibronectin type III domain containing 3A)
- KDM3A (lysine demethylase 3A)
- VTI1A (vesicle transport through interaction with t-SNAREs 1A)
- H1-0 (H1.0 linker histone)
- NUMB (NUMB endocytic adaptor protein)
- NAV2 (neuron navigator 2)
- NOP58 (NOP58 ribonucleoprotein)
- TMSB4X (thymosin beta 4 X-linked)
- SEC24D (SEC24 homolog D, COPII component)
- CDKAL1 (CDKAL1 threonylcarbamoyladenosine tRNA methylthiotransferase)
- LMNA (lamin A/C)
- DENND4C (DENN domain containing 4C)
- DIAPH3 (diaphanous related formin 3)
- SLC7A11 (solute carrier family 7 member 11)
- RPS6KA3 (ribosomal protein S6 kinase A3)
- LY6E (lymphocyte antigen 6 family member E)
- ZFR (zinc finger RNA binding protein)
- ANKRD17 (ankyrin repeat domain 17)
- ZC3HAV1 (zinc finger CCCH-type containing, antiviral 1)
- GPBP1 (GC-rich promoter binding protein 1)
- CARD16 (caspase recruitment domain family member 16)
- FAF1 (Fas associated factor 1)
- PARP14 (poly(ADP-ribose) polymerase family member 14)
- SDCBP (syndecan binding protein)
- RAI14 (retinoic acid induced 14)
- HIVEP2 (HIVEP zinc finger 2)
- PPP6R3 (protein phosphatase 6 regulatory subunit 3)
- DHX15 (DEAH-box helicase 15)
- RPS6KC1 (ribosomal protein S6 kinase C1)
